Metoxibutropate
Homo sapiens, Enrichr library LINCS L1000 Chem Pert Consensus Sigs

Set type: genes differentially expressed after treatment with a drug or compound
Resource: https://maayanlab.cloud/sigcom-lincs/#/Download

Up-regulated or higher (247):
RARRES1, ACTN4, TMEM131L, ID1, RGS13, ADARB1, KCTD12, IFIT1, PUDP, SEL1L3, PSCA, SOCS6, PIN1, ATP2A3, ZDHHC13, FKBP1A, MORC4, WFDC2, THBS1, KDM6A, CNPY3, RPS26, PCNA, SCYL3, COL8A1,
BMP4, MICAL1, ENTPD6, HEBP2, CXCL9, CD37, ACOT9, DPYD, IGFBP4, LITAF, CAPG, ARHGAP32, PTGES, OSMR, GATA2, CEP57, AOX1, B4GALT1, RALY, ACAA1, PRKCSH, UGCG, RELB, CSTA, NPDC1,
TDO2, RRBP1, ALDH1A3, GRWD1, SLC4A7, EPAS1, FCRL2, CLU, ME3, CDH11, ALCAM, SSBP2, WASL, AHR, MFAP3L, FGFR3, FUCA1, EXOSC4, SOCS1, EIF2S3, ITGA4, DKK1, BASP1, TRIM28, CITED2,
COG7, PDE4DIP, PAWR, SCNN1A, FCGR2B, PFKP, CCL5, KYNU, NXN, EMX2, SMG7, NFE2L3, SND1, HGF, MEIS1, IGLL1, FBN2, CACYBP, NACC2, IRF4, SLC47A1, CTSH, SLBP, DIPK1A, CYB5A,
DMXL2, KRT8, CHL1, STC1, CXCR4, PMM2, RPN2, GALNT7, VANGL1, CCDC92, LIMCH1, VAMP8, RPIA, OSBPL10, C2CD2, IFI6, GNA11, PLK2, TGM2, RNF167, POU2AF1, ARHGAP22, HLA-DQA1, TMED3, EAF2,
MZB1, CDA, CNOT4, SMPDL3A, SPINT1, HTRA1, CAPN1, RAB9A, MS4A1, CPNE1, COL15A1, PPFIA4, KRT81, CYP2A6, AKR1B1, BDNF, SERTAD3, PRR16, JCHAIN, ATP5ME, ANKRD10, TACSTD2, ZNF638, FPR3, HIPK3,
TARP, HERPUD1, CLSTN2, F2RL1, SMC1A, MTCL1, CCL19, KRT7, CD79A, CYP1B1, BAMBI, UBA6, PTK2B, CALB1, PLEKHJ1, PALLD, DDX60, HJURP, DMTF1, FBXO21, MRPS12, MBOAT7, IPO13, TFAP2C, PBX1,
SHC1, MYCN, PPFIBP2, CCNA2, CTNNAL1, MAP7, TCL1A, TFPI, PRPS2, CTDSPL, EFEMP1, HPRT1, SF3A2, EED, CEBPZ, CD40, ITGB6, UBA1, HAO2, TFPI2, KRT34, SFRP4, TJP2, RPL39L, LTBP2,
WNT5A, SCAND1, PLA2G4A, HBS1L, EDF1, TGFBR2, CTSC, NEFH, CXCL13, GRB14, ITGBL1, DDAH1, SLC44A4, F5, LDOC1, POLR1D, SOX4, PHIP, NAV3, BPHL, TDRD12, MMP12, ARNT2, RAMP1, MAP4K4,
CDH19, ADAMDEC1, MAMLD1, TSKU, PRKD2, IFIT5, TMX4, MRPS2, NT5E, ACOT13, MMP9, TNFRSF17, PCP4, ADGRG6, PON3, PYGB, DDR1, NYNRIN, ANKRD36, ID2, LXN, DUSP2

Down-regulated or lower (247):
ACKR3, ADA, ADAMTS5, ADH1B, AFP, AGT, AHNAK, AHNAK2, AHSG, AK4, AKAP12, AKIRIN1, ALDOC, AP1S2, APOA1, APOA2, APOB, APOBEC3A, APOD, AREG, ASH2L, ASPN, ASXL2, ATF3, ATP1B3,
ATP6V1D, BAZ1A, BEX1, BIRC2, BMP7, CA2, CACNA2D2, CADM1, CASP7, CAV1, CCDC86, CCNA1, CCNB2, CD36, CD93, CD96, CDC20, CDH1, CEACAM1, CEACAM5, CEP170, CHMP1B, CHRDL1, CIAPIN1, CKB,
CLIC3, COG2, COL1A2, COL5A2, COL6A1, COL6A2, CRELD2, CSRP2, CSTB, CX3CR1, CXCL1, CXCL12, CXCL14, CXCL2, CXCL3, CXCL8, CYP3A5, DACH1, DDX3Y, DHCR7, DKK3, DLD, DLK1, DMAC2L, DNAJB6,
DPYSL3, DUSP3, DUSP6, DYNC1LI2, EAPP, EEF1A2, EFNA1, EGLN3, EIF1AY, EIF5, ELOVL2, F12, FABP1, FABP4, FABP7, FADS2, FHL1, FILIP1L, GEM, GGPS1, GJA1, GLIPR1, GNAI1, GPA33, GPC3,
GPM6B, GPX2, GPX3, GRK5, GSTA4, HBB, HEY1, HILPDA, HOPX, HSD17B11, HSPB8, IER3, IGFBP5, IL1RN, INHBA, IVNS1ABP, JAM3, JPT2, KCNK3, KCNQ2, KDM5D, KLF10, KPNA2, LBP, LGALS3,
LGR5, LPL, LSM1, LYPLA1, MACF1, MANF, MAPKAPK2, METRN, MMP7, MSN, MT1M, MXI1, MXRA7, MYBPC1, MYO5C, MYOF, NCAM1, NEBL, NES, NMU, NNAT, NOL3, NPTX2, NPY, NPY1R,
NR1D2, NR2F6, NRGN, NRN1, NTRK2, NUDT9, PCCB, PCLAF, PDCD4, PDE3B, PDIA3, PEG3, PGBD5, PGC, PIM1, PLIN2, PLPBP, PLTP, PPP2R5C, PRAME, PRKAR1A, PRKCA, PROM1, PRPSAP1, PTK2,
PTN, PTP4A3, PTPRN2, RAB11FIP1, RAB29, RALA, RAP2A, RBKS, RBM34, REEP1, RGCC, RGS5, RHOBTB3, RNF128, RPS4Y1, RPS6KA1, RRAGC, RTN1, S100A10, SCD, SDC1, SDC2, SEH1L, SERPINA1, SERPINA3,
SERPINB9, SHB, SIDT2, SIM2, SIRT3, SLC12A7, SLC16A5, SLC26A2, SLC26A3, SLC2A3, SLC35G2, SLC39A14, SLC5A6, SLCO4A1, SMYD3, SOBP, SOX11, SOX9, SPARC, SPARCL1, SPON1, SRSF5, ST3GAL5, STN1, SYBU,
SYNE2, TCF4, TCN1, TF, TFF3, TMEM123, TMEM45A, TMX1, TNC, TNFAIP6, TNS1, TOB1, TPBG, TPPP3, TRPS1, TUBA1A, U2AF1, UBR7, VEGFA, VPS72, YES1, ZFAND6
